Organism: Homo sapiens
Source: Harmonizome dataset CM4AI KOLF21J CRISPRi Gene Perturbation Atlas
Set type: gene perturbation
Association: gene-gene perturbation associations by differential expression of gene A following perturbation of gene B
Measurement: gene expression by RNA-seq

Increased expression (254):
NIPSNAP3B, PRRX1, ADIRF, PIK3IP1, C10orf67, PFKFB1, C1QL3, OR9Q1, MS4A15, SERPINE3, GPR6, CHRNG, RP1L1, TCEA3, DNAH12, TNN, DQX1, HSPB2, BTLA, TRPM1, SLURP2, SERPINB8, KASH5, DNAAF8, SPINK13,
PGM5, ICAM4, CLCN1, GSDMA, GOLGA8N, TPRX1, GLYAT, TAS2R10, FETUB, DUXA, EPPIN, NFAM1, FGL2, CX3CL1, CELF6, GNLY, ACTL7A, ENTHD1, CRX, BTBD19, ATOH7, TNIP3, PTGFR, NOTUM, WNT8B,
PNOC, ACVRL1, MAGED4, SPDYE11, ALPK2, SHCBP1L, SLC37A2, PCDHGB3, PDZD9, CCL5, SLC15A5, B3GNT8, TMCO5A, MUSK, OC90, ACKR5, RSPH4A, LMNTD1, IFIT1B, SAG, RAB36, REP15, LRRN4CL, HNF1B, FGFBP2,
OPN5, TCERG1L, SPEM1, ZNF593OS, SRARP, DEFB131A, CFAP276, PLAAT4, HTD2, H1-6, CAVIN2, GIPC3, AANAT, SAA4, CCR4, HBA2, LOX, SBK3, FOXL1, FOLR1, ZACN, VCX2, GGTLC2, LAX1, DNAJC5G,
LOC124906892, IL36G, GJD4, SEMA3G, C1QL2, ADGRG1, PTP4A1, CATSPER3, VSX2, CCDC17, SLFN14, ZNF436, SLC26A1, ZC2HC1B, HHATL, FAM209B, PCDHGA1, IL40, DBX2, PLGLB2, ISL1, FADS6, LST1, RGCC, FGF10,
TBX10, APOL6, RHAG, SNTN, HSPB9, CD248, KRT12, ETNPPL, SYNE3, MR1, F11, BRDT, KLF9, SLC6A17, ITGBL1, IL17REL, EBF2, GP1BA, FBXO39, P2RX7, TBPL2, FGR, ABCD2, GLOD5, GPR17,
RGS8, CSDC2, CLEC1A, LPO, NLRP3, NKX6-1, DEFB135, FKBP1C, EOMES, NPY2R, ZNF831, CD34, UBXN10, TGM2, CRYBA1, MORN5, SIGLEC11, ARGFX, DLX2, PTPN7, TAGAP, NOBOX, SLCO1C1, TEX35, ACAN,
USP35, EVI2A, EBI3, STOML2, PTMS, TK2, XKRX, ABCD4, ZNF76, WDR18, VAMP8, ARL3, AMDHD2, TAF11, PRKCZ, MYOT, CUL7, NIPAL3, ZNF594, ATP5MC2, RRAGA, C2orf42, ANGEL1, RPE, ZBTB42,
SLC9A2, MBLAC1, ZFP3, OVCH1, PABPC1L2A, ZNF276, PON3, OR2AJ1, CBX5, BAZ2A, CR1L, DERL2, CDK11A, FOXM1, MEF2D, SPATA45, SLC5A9, MAP1LC3C, C2orf78, IFT57, LRRC34, ATP2A3, NIP7, ZNF385A, SLC13A4,
SAC3D1, RAD1, CCAR1, IFT52, HPS5, RASGRF2, CCDC144A, ADPRS, NELFE, FDFT1, TTF1, CA5B, BRCA2, TMEM68, SMTN, SAXO4, PRDX5, RPP25L, NEK1, GLG1, VRK3, CKMT1A, MAP1B, RHPN1, SLC2A4,
ESPN, XKR4, YWHAB, ZFP64

Decreased expression (139):
- GARIN2 (golgi associated RAB2 interactor family member 2)
- VPREB3 (V-set pre-B cell surrogate light chain 3)
- COL8A2 (collagen type VIII alpha 2 chain)
- ZC3H11A (zinc finger CCCH-type containing 11A)
- SV2C (synaptic vesicle glycoprotein 2C)
- CXCL14 (C-X-C motif chemokine ligand 14)
- CHD1L (chromodomain helicase DNA binding protein 1 like)
- ANGPTL7 (angiopoietin like 7)
- APOA1 (apolipoprotein A1)
- SLC51B (SLC51 subunit beta)
- SIM2 (SIM bHLH transcription factor 2)
- DEFB134 (defensin beta 134)
- PLGLB1 (plasminogen like B1)
- CCDC92 (coiled-coil domain containing 92)
- PRAM1 (PML-RARA regulated adaptor molecule 1)
- RUFY4 (RUN and FYVE domain containing 4)
- ARHGEF38 (Rho guanine nucleotide exchange factor 38)
- FAM3D (FAM3 metabolism regulating signaling molecule D)
- KRTAP13-4 (keratin associated protein 13-4)
- MEP1B (meprin A subunit beta)
- TRIM17 (tripartite motif containing 17)
- TAS2R1 (taste 2 receptor member 1)
- SFXN3 (sideroflexin 3)
- ARHGEF15 (Rho guanine nucleotide exchange factor 15)
- TNFRSF6B (TNF receptor superfamily member 6b)
- AKAP14 (A-kinase anchoring protein 14)
- C2orf80 (chromosome 2 open reading frame 80)
- FAM229A (family with sequence similarity 229 member A)
- CHADL (chondroadherin like)
- MALL (mal, T cell differentiation protein like)
- CD274 (CD274 molecule)
- TAS2R13 (taste 2 receptor member 13)
- TAS2R5 (taste 2 receptor member 5)
- PRR19 (proline rich 19)
- UPK1B (uroplakin 1B)
- ATP10B (ATPase phospholipid transporting 10B (putative))
- RANBP3L (RAN binding protein 3 like)
- GPX6 (glutathione peroxidase 6)
- TRADD (TNFRSF1A associated via death domain)
- TEX11 (testis expressed 11)
- FBXO47 (F-box protein 47)
- CARMIL3 (capping protein regulator and myosin 1 linker 3)
- CBX8 (chromobox 8)
- ARR3 (arrestin 3)
- FYB2 (FYN binding protein 2)
- FNDC5 (fibronectin type III domain containing 5)
- FNDC9 (fibronectin type III domain containing 9)
- CPHXL (cytoplasmic polyadenylated homeobox like)
- LIF (LIF interleukin 6 family cytokine)
- OR52N2 (olfactory receptor family 52 subfamily N member 2)
- FYRD1 (FYRN and FYRC domains INO80 complex interactor 1)
- GRIA3 (glutamate ionotropic receptor AMPA type subunit 3)
- GTF2IRD2B (GTF2I repeat domain containing 2B)
- NIN (ninein)
- MED7 (mediator complex subunit 7)
- THOC5 (THO complex subunit 5)
- TMEM254 (transmembrane protein 254)
- ANTXR1 (ANTXR cell adhesion molecule 1)
- NET1 (neuroepithelial cell transforming 1)
- DOK6 (docking protein 6)
- ZNF487 (zinc finger protein 487)
- WDR91 (WD repeat domain 91)
- MXD3 (MAX dimerization protein 3)
- RDH10 (retinol dehydrogenase 10)
- SOCS2 (suppressor of cytokine signaling 2)
- ZDHHC13 (zDHHC palmitoyltransferase 13)
- TTLL11 (tubulin tyrosine ligase like 11)
- UBAC2 (UBA domain containing 2)
- RBBP4 (RB binding protein 4, chromatin remodeling factor)
- DUSP23 (dual specificity phosphatase 23)
- PARN (poly(A)-specific ribonuclease)
- DNAJA2 (DnaJ heat shock protein family (Hsp40) member A2)
- URI1 (URI1 prefoldin like chaperone)
- METTL9 (methyltransferase 9, His-X-His N1(pi)-histidine)
- LRRC45 (leucine rich repeat containing 45)
- KLKB1 (kallikrein B1)
- CCDC63 (coiled-coil domain containing 63)
- CCDC196 (coiled-coil domain containing 196)
- DNAH1 (dynein axonemal heavy chain 1)
- ZNF548 (zinc finger protein 548)
- CMKLR1 (chemerin chemokine-like receptor 1)
- BUD23 (BUD23 rRNA methyltransferase and ribosome maturation factor)
- ATG16L1 (autophagy related 16 like 1)
- OTOA (otoancorin)
- ACADVL (acyl-CoA dehydrogenase very long chain)
- CCDC33 (coiled-coil domain containing 33)
- ZNF33B (zinc finger protein 33B)
- PIN4 (peptidylprolyl cis/trans isomerase, NIMA-interacting 4)
- IFI6 (interferon alpha inducible protein 6)
- SLC28A1 (solute carrier family 28 member 1)
- TCF24 (transcription factor 24)
- VPS39 (VPS39 subunit of HOPS complex)
- NEK4 (NIMA related kinase 4)
- P4HB (prolyl 4-hydroxylase subunit beta)
- MYH11 (myosin heavy chain 11)
- KIF21A (kinesin family member 21A)
- SMOC1 (SPARC related modular calcium binding 1)
- KCNC1 (potassium voltage-gated channel subfamily C member 1)
- PGF (placental growth factor)
- CMC4 (C-X9-C motif containing 4)
- PLSCR4 (phospholipid scramblase 4)
- CRACD (capping protein inhibiting regulator of actin dynamics)
- MAPK3 (mitogen-activated protein kinase 3)
- RTN4R (reticulon 4 receptor)
- TMTC2 (transmembrane O-mannosyltransferase targeting cadherins 2)
- PDGFD (platelet derived growth factor D)
- POLD2 (DNA polymerase delta 2, accessory subunit)
- BRINP1 (BMP/retinoic acid inducible neural specific 1)
- KIF5A (kinesin family member 5A)
- MRPS23 (mitochondrial ribosomal protein S23)
- PTRHD1 (peptidyl-tRNA hydrolase domain containing 1)
- PHB1 (prohibitin 1)
- CYTIP (cytohesin 1 interacting protein)
- DNAJC3 (DnaJ heat shock protein family (Hsp40) member C3)
- KDELR1 (KDEL endoplasmic reticulum protein retention receptor 1)
- B3GAT3 (beta-1,3-glucuronyltransferase 3)
- CENPB (centromere protein B)
- ACSBG1 (acyl-CoA synthetase bubblegum family member 1)
- TMEM9 (transmembrane protein 9)
- NECAP1 (NECAP endocytosis associated 1)
- LYPD6 (LY6/PLAUR domain containing 6)
- ERV3-1 (endogenous retrovirus group 3 member 1, envelope)
- NOX4 (NADPH oxidase 4)
- FAM217B (family with sequence similarity 217 member B)
- HSPBAP1 (HSPB1 associated protein 1)
- LRRFIP2 (LRR binding FLII interacting protein 2)
- COL6A2 (collagen type VI alpha 2 chain)
- KCNN2 (potassium calcium-activated channel subfamily N member 2)
- ARID1B (AT-rich interaction domain 1B)
- FAIM (Fas apoptotic inhibitory molecule)
- KLHDC4 (kelch domain containing 4)
- TMEM115 (transmembrane protein 115)
- PICALM (phosphatidylinositol binding clathrin assembly protein)
- ADM (adrenomedullin)
- NAPB (NSF attachment protein beta)
- FHIP1B (FHF complex subunit HOOK interacting protein 1B)
- UBE3C (ubiquitin protein ligase E3C)
- SCG5 (secretogranin V)
- ASAP1 (ArfGAP with SH3 domain, ankyrin repeat and PH domain 1)

Gene set: PIP4K2C
phosphatidylinositol-5-phosphate 4-kinase, type II, gamma.  (NCBI Entrez Gene Database, 79837)
